Gene list: CRCGN015_MCF10A.WT.HP_24H:L04
Species: Homo sapiens
Database: Harmonizome dataset Carcinogenome Chemical Perturbation Carcinogenicity Signatures
Description: n-phenyl-p-phenylenediamine.hcl 98.8 um perturbation at 24 h in MCF10A.WT.HP (Carcinogenome)
Set type: small molecule perturbation
Association: gene-small molecule perturbation associations by differential expression of gene following small molecule perturbation
Measurement: gene expression by L1000 assay

Increased expression (90):
GLRX, STXBP1, HMOX1, RGS2, TXNRD1, AMDHD2, LRP10, WIF1, OXSR1, CTSL, SERPINE1, NUCB2, MLLT11, GFPT1, POLD4, CEMIP2, MAMLD1, TRIB3, CNPY3, MINDY1, SLC16A6, PHKA1, SLC2A6, PCK2, NPC1,
GARS1, DNAJB2, WIPI1, FOXO4, DUSP4, CLIP4, AVPI1, SQSTM1, PLK3, MTHFD2, CDPF1, INSL4, ANO10, PHGDH, IGF2BP2, PTPN1, NAT9, TUBB6, INPP4B, MVP, ABTB2, DUSP5, ASNS, GMPPA, INPP1,
FGFR4, ST3GAL1, BCAR3, ORMDL2, MANF, CD55, P4HA2, FKBP11, SLC6A14, SLC7A11, CAMTA2, IER3, CGB8, GRWD1, NUDT9, PRR13, CHEK1, SLC67A1, PLEC, GABARAPL1, PYGB, PYCR1, SSTR5, SQOR, ATOSB,
SLC50A1, GTPBP2, GSTZ1, ACAA1, HMGA2, VAT1, TINF2, ADGRE5, OSBPL10, MT1M, ARHGEF2, VAMP8, TICAM1, ST6GALNAC2, GBA1

Decreased expression (84):
BID HOXA5 MCM3 CDC45 PSRC1 SMNDC1 CIRBP STMN1 CD320 CDK4 EZH2 WASHC5 ITGAE EBNA1BP2 PAFAH1B3 NT5DC2 RFC2 SDHAF3 SLC5A6 NCAPD2 HADH ZNF329 HOXA4 BIRC5 CYCS
SESN1 BZW2 GNPDA1 ZNF606 PCNA AP3M2 RLIG1 COG2 LBR CA9 POLE3 SNRNP40 NPM3 ZNF274 DCK ANP32A SF3A3 SLC37A4 DPH2 COX16 HDAC2 MRPL12 MYBL2 GTF2A2 PARP1
ZKSCAN2 SNRPF NUSAP1 CREG1 LSM2 EID1 PSME2 RPIA PSME1 B4GAT1 CDK1 PDSS1 TP53 NUP133 PRPF31 LRRC40 STOML2 SIVA1 LMNB1 NDUFB6 LSM6 TMEM109 ZNF26 ISOC2 ADI1
JAG2 DPYD STAB1 TOP2A CEBPD ELP5 ELF2 LZTFL1 POLE2
